CPC006 HA1E 24H-ski ii-40.0
Homo sapiens, Enrichr library LINCS L1000 Chem Pert

Set type: genes differentially expressed after treatment with a drug or compound
Resource: https://clue.io/

Up-regulated or higher (87):
AAGAB ABI2 ACTL7A ADAM23 ALPG AOX1 APOE ARHGAP12 ARHGEF3 ARID4B ASCL1 ASRGL1 ATN1 ATXN7L1 BHLHE40 BMP1 C2CD5 C5 CAPRIN1 CASKIN2 CCDC144A CCDC69 CD4 CDH3 CDHR1
CEP76 CEP97 CHRNA2 CLN3 CLOCK CPD CTF1 CYP2E1 CYP2W1 DICER1 DRD2 DTL DYNC2LI1 EIF3A EP300 ERLIN1 FBXO9 FERMT2 FUT1 FZD9 GAPDH GTSE1 GYS1 HDAC6 HFE
HSPH1 IFT122 IGF1R IGHM IL13RA1 JUN KAZALD1 KIAA0319 KIAA0753 MAGOHB MAPRE3 MISP MLEC MVB12B NPRL3 NRF1 NRP2 PCCB PDGFRA PKP3 PLPBP PLS1 PMAIP1 PMM2 PRPH
PTK2B PTN RAB3GAP1 RBM15B SNCA SOS2 SYNGR3 TCAF1 TJAP1 TRPM3 UBE2C WASHC3

Down-regulated or lower (107):
- ACAA2 (acetyl-CoA acyltransferase 2)
- ACSBG1 (acyl-CoA synthetase bubblegum family member 1)
- ADAM17 (ADAM metallopeptidase domain 17)
- ADAM18 (ADAM metallopeptidase domain 18)
- ADAMTS7 (ADAM metallopeptidase with thrombospondin type 1 motif 7)
- AKT1 (AKT serine/threonine kinase 1)
- ALPL (alkaline phosphatase, biomineralization associated)
- AOX1 (aldehyde oxidase 1)
- AP1M2 (adaptor related protein complex 1 subunit mu 2)
- APMAP (adipocyte plasma membrane associated protein)
- ARHGAP28 (Rho GTPase activating protein 28)
- ARID5B (AT-rich interaction domain 5B)
- ARL4C (ARF like GTPase 4C)
- ASB1 (ankyrin repeat and SOCS box containing 1)
- ATF7IP (activating transcription factor 7 interacting protein)
- ATP2B3 (ATPase plasma membrane Ca2+ transporting 3)
- ATP2B4 (ATPase plasma membrane Ca2+ transporting 4)
- B3GALT2 (beta-1,3-galactosyltransferase 2)
- BATF (basic leucine zipper ATF-like transcription factor)
- BRF2 (BRF2 general transcription factor IIIB subunit)
- C11orf71 (chromosome 11 open reading frame 71)
- CA12 (carbonic anhydrase 12)
- CACNG5 (calcium voltage-gated channel auxiliary subunit gamma 5)
- CALCB (calcitonin related polypeptide beta)
- CALR (calreticulin)
- CAMK1G (calcium/calmodulin dependent protein kinase IG)
- CBFA2T2 (CBFA2/RUNX1 partner transcriptional co-repressor 2)
- CCDC59 (coiled-coil domain containing 59)
- CCL18 (C-C motif chemokine ligand 18)
- CCL5 (C-C motif chemokine ligand 5)
- CD36 (CD36 molecule (CD36 blood group))
- CDC14B (cell division cycle 14B)
- CDKN2D (cyclin dependent kinase inhibitor 2D)
- CHD7 (chromodomain helicase DNA binding protein 7)
- CHRNA3 (cholinergic receptor nicotinic alpha 3 subunit)
- CIB2 (calcium and integrin binding family member 2)
- CIZ1 (CDKN1A interacting zinc finger protein 1)
- CLPX (caseinolytic mitochondrial matrix peptidase chaperone subunit X)
- COPS7B (COP9 signalosome subunit 7B)
- COPS8 (COP9 signalosome subunit 8)
- COPZ1 (coat protein complex I subunit zeta 1)
- CREM (cAMP responsive element modulator)
- CTDP1 (CTD phosphatase 1)
- CTDSP1 (CTD small phosphatase 1)
- CUL9 (cullin 9)
- DAXX (death domain associated protein)
- DCAF8 (DDB1 and CUL4 associated factor 8)
- DLGAP1 (DLG associated protein 1)
- DLGAP4 (DLG associated protein 4)
- DNASE1L1 (deoxyribonuclease 1 like 1)
- DNPH1 (2'-deoxynucleoside 5'-phosphate N-hydrolase 1)
- DOCK6 (dedicator of cytokinesis 6)
- DPT (dermatopontin)
- DPY19L2P2 (DPY19L2 pseudogene 2)
- DPYD (dihydropyrimidine dehydrogenase)
- DPYS (dihydropyrimidinase)
- DSG2 (desmoglein 2)
- EHMT1 (euchromatic histone lysine methyltransferase 1)
- EIF4A1 (eukaryotic translation initiation factor 4A1)
- ELOC (elongin C)
- EP400 (E1A binding protein p400)
- EPS8L2 (EPS8 signaling adaptor L2)
- ETV5 (ETS variant transcription factor 5)
- EYA2 (EYA transcriptional coactivator and phosphatase 2)
- F11R (F11 receptor)
- FAIM (Fas apoptotic inhibitory molecule)
- FNDC4 (fibronectin type III domain containing 4)
- GMNN (geminin DNA replication inhibitor)
- GNAI3 (G protein subunit alpha i3)
- GOLPH3 (golgi phosphoprotein 3)
- GORASP2 (golgi reassembly stacking protein 2)
- GRK3 (G protein-coupled receptor kinase 3)
- GTF2A1 (general transcription factor IIA subunit 1)
- HLTF (helicase like transcription factor)
- HROB (homologous recombination factor with OB-fold)
- KIFBP (kinesin family binding protein)
- KNOP1 (lysine rich nucleolar protein 1)
- LDLRAD4 (low density lipoprotein receptor class A domain containing 4)
- MFNG (MFNG O-fucosylpeptide 3-beta-N-acetylglucosaminyltransferase)
- MYL9 (myosin light chain 9)
- MYO10 (myosin X)
- NAXD (NAD(P)HX dehydratase)
- NOP14-AS1 (NOP14 antisense RNA 1)
- NOTCH1 (notch receptor 1)
- ODR4 (odr-4 GPCR localization factor homolog)
- OXCT1 (3-oxoacid CoA-transferase 1)
- P4HA2 (prolyl 4-hydroxylase subunit alpha 2)
- POP4 (POP4 ribonuclease P/MRP subunit)
- PSMC6 (proteasome 26S subunit, ATPase 6)
- PSMD4 (proteasome 26S subunit ubiquitin receptor, non-ATPase 4)
- PSMD9 (proteasome 26S subunit, non-ATPase 9)
- PVRIG (PVR related immunoglobulin domain containing)
- PXN (paxillin)
- RPN1 (ribophorin I)
- RSRP1 (arginine and serine rich protein 1)
- ST3GAL5 (ST3 beta-galactoside alpha-2,3-sialyltransferase 5)
- TIPARP (TCDD inducible poly(ADP-ribose) polymerase)
- TMED10 (transmembrane p24 trafficking protein 10)
- TPI1 (triosephosphate isomerase 1)
- WNT7A (Wnt family member 7A)
- WSB2 (WD repeat and SOCS box containing 2)
- XBP1 (X-box binding protein 1)
- ZNF783 (zinc finger protein 783)
- ZNF79 (zinc finger protein 79)
- ZNHIT2 (zinc finger HIT-type containing 2)
- ZNHIT6 (zinc finger HIT-type containing 6)
- ZSCAN12 (zinc finger and SCAN domain containing 12)
